Gene list: NDUFS1
Species: Homo sapiens
Database: Harmonizome dataset LINCS L1000 CMAP CRISPR Knockout Consensus Signatures
Description: NADH dehydrogenase (ubiquinone) Fe-S protein 1, 75kDa (NADH-coenzyme Q reductase). The protein encoded by this gene belongs to the complex I 75 kDa subunit family. Mammalian complex I is composed of 45 different subunits. It locates at the mitochondrial inner membrane. This protein has NADH dehydrogenase activity and oxidoreductase activity. It transfers electrons from NADH to the respiratory chain. The immediate electron acceptor for the enzyme is believed to be ubiquinone. This protein is the largest subunit of complex I and it is a component of the iron-sulfur (IP) fragment of the enzyme. It may form part of the active site crevice where NADH is oxidized. Mutations in this gene are associated with complex I deficiency. Several transcript variants encoding different isoforms have been found for this gene. [provided by RefSeq, Jan 2011] (NCBI Entrez Gene Database, 4719)
Link: https://ncbi.nlm.nih.gov/gene/4719
Set type: gene perturbation
Association: gene-gene associations by differential expression of gene A following perturbation of gene B
Measurement: gene expression by L1000 assay

Increased expression (250):
XIC FABP4 ABCA8 G0S2 KRT14 ADIRF CD36 CA2 MME SFRP4 CD52 TUBB6 CXCL8 SRGN MYBPC1 BAMBI CYB5A LPAR1 RTN2 MDK ALDH1A3 CSTA DCN PPARG EFEMP1
LIMCH1 TFPI2 ADIPOQ CFD MMD THBD SUPV3L1 STC2 LCP1 PRKAR2B CAV2 ADAM12 SCGB2A1 FBN1 DEPP1 HSPA1A PTGIS SCGB1D2 AKAP12 LOX MFAP2 PRDX2 LEPR FSCN1 CCDC92
KLF2 AKR1C2 ADI1 MYO5C FHL1 GPRC5A PLIN1 IL1B TNNT1 PAPSS2 MN1 ARPP19 CD40 MIR22HG ZFP36 TNNI1 KRT15 NRIP1 DUSP1 KDELR3 UCHL1 BST2 ZNF423 HPRT1 KLHL41
GSTZ1 AHR GSTM3 STON1 ANK2 GOLM1 NUSAP1 IFI27 ATF3 TFPI PLIN3 CIAO3 LRRC17 NARF RRAGD S100P PFKM NDRG4 CXCL2 PXDN UBE2E3 TNNI2 SNX11 GAS1 CCN5
F2RL1 FADS3 VPS72 SPON1 POLR2D GNG11 PDGFRL RTL8C MEOX2 S100A2 DPYD GULP1 COQ8A CILP ARHGEF4 VAMP8 AK1 OGN KRT16 RGS4 SERPINB5 MEIS2 UROS AREG COL6A1
ADGRL2 ANXA3 SERPINB6 DLD CXCL12 ISYNA1 TGFBR3 ATP5MJ COX7A1 TUBA1A LMCD1 CKM SLC2A3 PLA2G2A TTN PPIC HSPA2 IARS2 PITX3 RAB4A ACOT9 IGFBP6 UROD MYL1 TMEM230
MBNL2 S100A8 ZNF185 LMO2 TIMP3 PENK SPRR3 PLLP ENO3 ITGB4 PCOLCE2 CLGN CSRP3 FXYD3 IFI44L ANPEP XPNPEP1 CDCA4 SST S100A9 PEG3 EMCN MEG3 RGS2 BCAR3
COCH PLIN2 CLEC3B RDX LAMA4 PHYH RYR1 ITGBL1 DCUN1D4 MAFF DOCK4 TAC1 EPRS1 RNPS1 ADAMTS5 IL1RN CXCL6 ZFHX4 CDKN1C SCGB2A2 CIDEC NFE2L1 CDH11 SERF2 SIK1
SLIT2 COX7A2L ZNF331 MYL2 ABLIM1 NID1 XPO7 BMAL2 MYL6B TMEM165 CIAPIN1 HBEGF TNNC1 COQ9 RGCC NR4A2 TPM3 SERPINB1 NELL1 PLAAT3 INHBA SH3BGR PNMA1 RAC2 CA3
FKBP1B OXA1L PLEKHM1 HMBS CASP4 DMAC2L LYPD3 MCTP1 ECM2 TOM1L1 CTSK JAM3 ATP2A1 POPDC3 ARFIP2 ZNF586 MFAP4 GPX7 SGCE MMP2 GBP2 OLFML2B CEP15 TSC22D2 RHOF

Decreased expression (249):
RPS4Y1, KDM5D, EIF1AY, SERPINA1, BEX1, RUBCNL, GRIA2, OLFM1, RAMP1, DDX3Y, CHN2, LEF1, GPM6A, TGFBI, OLFM4, MCF2L, SORD, MMP7, SCD5, KCNJ16, LMO3, CREB3L2, PTPRK, SELENBP1, SNAP25,
CTSH, ITM2A, TNFSF10, PTCH1, TMT1A, ASCL1, NCOA2, ID2, WFDC1, SLC7A5, SH3BP4, ATP10B, RNASE6, LRP4, TMEM158, CAPG, LYN, MLEC, CXADR, STC1, CCL20, CNR1, CASP10, LGR5, TADA2A,
XYLT1, CDH1, TFF3, DCPH1, LDLRAD4, CEBPA, ADCY1, IKBKE, RCBTB2, ESR1, PTGER2, TSPAN7, CASP2, TMEM176A, USP9Y, TTTY15, SELENOP, NTS, TMEM176B, MS4A1, NOX1, MFHAS1, REG1A, DUOX2, MMP12,
RAB11FIP2, CDH2, RRBP1, CRIP1, DDX42, DPYSL3, CERS6, INSR, ENPP1, TCN1, CEACAM5, CSGALNACT1, SEPTIN9, LRP8, IGSF1, LBH, FRZB, CYFIP2, PID1, AOC1, SLC30A1, KCNMB1, PIN1, BLNK, NAV2,
CLDN3, PER2, DNAJB2, FABP1, IPO13, NPY1R, HDAC9, PRR7, CADM1, PLCB4, FCGBP, TSPO, LPAR6, CHST1, SDC3, RNF128, CLCA1, PCSK1, DHRS2, REEP5, SLC39A14, PWP1, CCR2, TSHR, SLC7A1,
KCTD5, TGOLN2, IGFBP5, CORO1A, PARM1, PDZD8, IGFBP2, KCND3, NLGN4Y, ARID4B, SYNE2, DEFA5, SATB2, LMNB1, FABP7, TG, SCN3A, ASMTL, SALL2, AGPAT5, PDGFA, P2RX5, GPER1, NEO1, ADAM28,
SHMT2, ESRP1, A2M, STUB1, PDE9A, KANK1, GNA14, RERE, RAD23B, RB1, SAMD4A, MTDH, BHLHE41, EXT2, MRPS30, PDIA3, COL4A5, TUBA4A, APMAP, LCN2, QPRT, MAFB, CCP110, RMND5A, TMEM131,
SLC25A46, SLC27A2, PRUNE2, TBXA2R, STK26, GNAQ, KIT, MATN2, CCNB1, ASF1A, P2RY13, CCNA2, CXCR4, KCTD14, CFB, CACNB2, CEP55, CYBB, TSC22D1, CEACAM1, GPA33, SORL1, PFKP, ING3, CYP2J2,
CEP43, B3GAT1, CEACAM7, MGP, SYBU, PTN, SGCG, HSP90B1, RNF43, REG3A, NHERF1, GCLC, NUDT11, H2BC12, GCNT1, RRS1, LEFTY1, PIGR, WAC, ARHGEF10L, PPFIBP2, TENM1, ERAP2, PRKCSH, NFKBIE,
ITK, H2BC5, GRAMD4, LIPG, SOCS1, KIF5B, CBX5, MCCC2, GGT1, INPP4A, RGS5, GM2A, HSD17B6, PTPRN2, FEM1B, LRP2, ATP2A3, TENT5A, EXPH5, MAD2L1, CNN1, IQGAP2, NEDD9, ASAH1
